Organism: Mus musculus
Source: Enrichr library SysMyo Muscle Gene Sets
Set type: genes differentially expressed in disease samples or models against controls
Resource: http://sys-myo.rhcloud.com/

Up-regulated or higher (131):
2310068J16Rik, 2410006H16Rik, 4933439C10Rik, 9430015G10Rik, Abr, Acsl6, Adh1, AF251705, Afap1l2, Aif1, Akip1, Alcam, Apoe, Arhgef26, Aspa, Atp1a1, Avpi1, Bace1, Bbox1, Bcl6, Bhlhe22, Blvrb, Bmper, C1qa, C1qb,
C1qc, C3ar1, Cadm1, Calcoco1, Capn1, Capn6, Ccdc86, Cd164, Cdh11, Cdh19, Cdkn1a, Cfap410, Chi3l1, Chrna1, Chrng, Cirbp, Cldn1, Clec7a, Cmklr2, Col19a1, Col20a1, Cpxm1, Crabp1, Csf1r, Cth,
Ctss, Ctxn3, Cyp2j6, Cyp7b1, Dip2c, Dkk2, Dpyd, Eda2r, Ednrb, Fabp7, Fign, Fmo1, Foxd3, Frem1, Fst, Ftsj3, Gadd45a, Gm12688, Gpr37, Gprc5b, Gsn, H2bc27, Hephl1, Hexb, Iigp1,
Irf2bp1, Lratd1, Lrp12, Mal, Mb, Megf6, Megf9, Mir100hg, Mpeg1, Ms4a7, Mylip, Mymk, Myo10, Negr1, Nfkb2, Ntmt2, Nudt16l1, Ogn, Olfml3, Otog, Pappa, Parm1, Pdcd4, Pde4b, Plekhh1,
Pmaip1, Pop1, Pou3f1, Prr16, Ptprz1, Rilpl1, Rprm, Rspo3, Runx1, Sbspon, Sfrp1, Sgk1, Slc30a10, Slc44a3, Slc4a3, Snrpn, Ssbp2, Tbl1xr1, Tekt5, Tgfbr1, Tle2, Tlr1, Trp63, Tsc22d3, Txnip,
Vstm2a, Wdsub1, Zbtb39, Zfp146, Zfp783, Zfp94

Gene list: MGS851 Murine age2wk skel muscle dyspedic RyR1 KO v WT E-MTAB-3608
Study: E-MTAB-3608
